Set: CPC006 HCC15 6H-manumycin a-10.0
Species: Homo sapiens
Database: Enrichr library LINCS L1000 Chem Pert
Set type: genes differentially expressed after treatment with a drug or compound
Resource: https://clue.io/

Up-regulated or higher (67):
NAXD, SLC30A10, IFNA2, PPP2R5D, RFX1, FAH, BTD, HSP90B1, BATF, IFT122, CCL25, LOXL2, NUSAP1, NCR3, NPHP4, IGHM, KXD1, ZNF586, GADD45B, ALDH18A1, BAP1, MPC2, ASRGL1, PODXL, HTR2C,
NEUROG3, CEP104, MIS18A, RFC2, MAP3K3, PHGDH, HNRNPA3, DDX28, NREP, PKP3, GDI2, CCDC25, PRX, PTN, CEP72, PSORS1C2, PTMA, CD4, C5, ANP32A, DSG2, SLC5A6, ITGB4, SPPL2B, RITA1,
SRC, CNTN1, FSCN1, STIMATE, FAM234B, RFPL2, LIMCH1, GAPDH, PTK2B, BSPRY, PDGFRA, DICER1, AMOT, DYNC1LI2, ADH1B, MNAT1, ZKSCAN5

Down-regulated or lower (69):
- ABCC6 (ATP binding cassette subfamily C member 6)
- ABCC8 (ATP binding cassette subfamily C member 8)
- ADCY9 (adenylate cyclase 9)
- ADM (adrenomedullin)
- AIMP2 (aminoacyl tRNA synthetase complex interacting multifunctional protein 2)
- ANXA11 (annexin A11)
- ARF4 (ARF GTPase 4)
- ARHGEF17 (Rho guanine nucleotide exchange factor 17)
- ART3 (ADP-ribosyltransferase 3 (inactive))
- ASB1 (ankyrin repeat and SOCS box containing 1)
- BBIP1 (BBSome interacting protein 1)
- BHLHE40 (basic helix-loop-helix family member e40)
- CAPNS1 (calpain small subunit 1)
- CASP10 (caspase 10)
- CDK16 (cyclin dependent kinase 16)
- CENPM (centromere protein M)
- CHIC2 (cysteine rich hydrophobic domain 2)
- CHKB (choline kinase beta)
- CHRNG (cholinergic receptor nicotinic gamma subunit)
- CYP2C9 (cytochrome P450 family 2 subfamily C member 9)
- DAXX (death domain associated protein)
- DEFB1 (defensin beta 1)
- DLGAP4 (DLG associated protein 4)
- DNPH1 (2'-deoxynucleoside 5'-phosphate N-hydrolase 1)
- DRAM1 (DNA damage regulated autophagy modulator 1)
- EFCAB11 (EF-hand calcium binding domain 11)
- ELL2 (elongation factor for RNA polymerase II 2)
- EPAS1 (endothelial PAS domain protein 1)
- FBXO11 (F-box protein 11)
- FFAR2 (free fatty acid receptor 2)
- FMO2 (flavin containing dimethylaniline monoxygenase 2)
- FOXD2 (forkhead box D2)
- GAP43 (growth associated protein 43)
- GPAA1 (glycosylphosphatidylinositol anchor attachment 1)
- HNRNPH2 (heterogeneous nuclear ribonucleoprotein H2)
- KAZALD1 (Kazal type serine peptidase inhibitor domain 1)
- KDM4B (lysine demethylase 4B)
- LPAR2 (lysophosphatidic acid receptor 2)
- MFNG (MFNG O-fucosylpeptide 3-beta-N-acetylglucosaminyltransferase)
- NRG1 (neuregulin 1)
- POLR1HASP (POLR1H antisense, pseudogene)
- PRAMEF11 (PRAME family member 11)
- PRKACA (protein kinase cAMP-activated catalytic subunit alpha)
- RBM6 (RNA binding motif protein 6)
- SGF29 (SAGA complex associated factor 29)
- SPATA6 (spermatogenesis associated 6)
- STAT5B (signal transducer and activator of transcription 5B)
- UTP25 (UTP25 small subunit processome component)
- ZNF148 (zinc finger protein 148)
- ZNF783 (zinc finger protein 783)
- ZNF787 (zinc finger protein 787)
- ZNF79 (zinc finger protein 79)
- ZNF821 (zinc finger protein 821)
- ZNF83 (zinc finger protein 83)
- ZNF839 (zinc finger protein 839)
- ZNF84 (zinc finger protein 84)
- ZNF93 (zinc finger protein 93)
- ZNHIT1 (zinc finger HIT-type containing 1)
- ZNHIT2 (zinc finger HIT-type containing 2)
- ZNHIT3 (zinc finger HIT-type containing 3)
- ZNHIT6 (zinc finger HIT-type containing 6)
- ZNRF4 (zinc and ring finger 4)
- ZP2 (zona pellucida glycoprotein 2)
- ZPBP (zona pellucida binding protein)
- ZRSR2 (zinc finger CCCH-type, RNA binding motif and serine/arginine rich 2)
- ZSCAN12 (zinc finger and SCAN domain containing 12)
- ZSCAN16 (zinc finger and SCAN domain containing 16)
- ZYX (zyxin)
- ZZEF1 (zinc finger ZZ-type and EF-hand domain containing 1)
